Organism: Homo sapiens
Source: Harmonizome dataset CMAP Signatures of Differentially Expressed Genes for Small Molecules
Set type: small molecule perturbation
Association: gene-small molecule associations by differential expression of gene following small molecule perturbation
Measurement: gene expression by microarray

Increased expression (99):
ACSM3 AKR1B10 ALDH1B1 ALMS1 APOA1 APP ARAP2 ARAP3 ARHGAP1 ARIH2 ARK2N ARMC8 ASAP3 ASTE1 ATP6V0E1 ATXN7L1 BAZ1B BDKRB1 BIN1 CDK10 CLN3 COL6A1 COPG2IT1 DENND4A DUSP7
DYNC2I1 EGFR EIF4EBP2 EIF4G3 EPAS1 ESRRA FCMR FOXO1 GABPB1-IT1 GK GNA11 GOLGA2 H2AX HDLBP HSD17B8 IFI6 IFITM1 INPP4A JAK2 KLHDC4 KRT34 LIMK2 LOC202181 MAMLD1 MAPK14
MECOM NF2 NID1 NUDT6 NUFIP1 OAS2 OGA PBXIP1 PDE6C PEX26 PPARD PVT1 QTGAL RAP1GAP RBKS RCN3 RGS4 RIGI RIN1 RNF126P1 RPL23AP32 RTEL1 SCARA3 SCARB1 SEL1L
SFT2D2 SGSM3 SIAH1 SLC2A9 SLC46A3 SMPDL3B SPATA2L ST14 STAM2 SUN1 SVEP1 SYNPO TAOK3 TBXAS1 TGFA TIMM8A TRAPPC14 VAMP2 VWA8 ZBED4 ZFP36L2 ZFYVE9 ZNF202 ZNF839

Decreased expression (99):
- ABHD17B (abhydrolase domain containing 17B, depalmitoylase)
- ABT1 (activator of basal transcription 1)
- ANXA10 (annexin A10)
- ASH1L (ASH1 like histone lysine methyltransferase)
- ATAD5 (ATPase family AAA domain containing 5)
- BDNF (brain derived neurotrophic factor)
- BEX4 (brain expressed X-linked 4)
- CAPN5 (calpain 5)
- CBL (Cbl proto-oncogene)
- CHMP7 (charged multivesicular body protein 7)
- CHST10 (carbohydrate sulfotransferase 10)
- DAPP1 (dual adaptor of phosphotyrosine and 3-phosphoinositides 1)
- DDX31 (DEAD-box helicase 31)
- ECM1 (extracellular matrix protein 1)
- EDIL3 (EGF like and discoidin domains 3)
- EGLN2 (egl-9 family hypoxia inducible factor 2)
- EHHADH (enoyl-CoA hydratase and 3-hydroxyacyl CoA dehydrogenase)
- ELP3 (elongator acetyltransferase complex subunit 3)
- FANCF (FA complementation group F)
- FBXO46 (F-box protein 46)
- FBXW4 (F-box and WD repeat domain containing 4)
- GMIP (GEM interacting protein)
- GNAZ (G protein subunit alpha z)
- GPALPP1 (GPALPP motifs containing 1)
- GRHL2 (grainyhead like transcription factor 2)
- H1-3 (H1.3 linker histone, cluster member)
- H1-4 (H1.4 linker histone, cluster member)
- HCFC2 (host cell factor C2)
- HIRA (histone cell cycle regulator)
- HMGB3P1 (high mobility group box 3 pseudogene 1)
- HOXC10 (homeobox C10)
- HSPA4L (heat shock protein family A (Hsp70) member 4 like)
- IFT54 (intraflagellar transport 54)
- INCENP (inner centromere protein)
- IPPK (inositol-pentakisphosphate 2-kinase)
- JADE1 (jade family PHD finger 1)
- JAM3 (junctional adhesion molecule 3)
- JCAD (junctional cadherin 5 associated)
- KIF13B (kinesin family member 13B)
- KLHL3 (kelch like family member 3)
- KMT5A (lysine methyltransferase 5A)
- LINC00339 (long independently transcribed non-coding RNA 339)
- LINS1 (lines homolog 1)
- LRIG2 (leucine rich repeats and immunoglobulin like domains 2)
- METRN (meteorin, glial cell differentiation regulator)
- MICALL2 (MICAL like 2)
- MNX1 (motor neuron and pancreas homeobox 1)
- MOCOS (molybdenum cofactor sulfurase)
- MTNAP1 (mitochondrial nucleoid associated protein 1)
- NAV2 (neuron navigator 2)
- NEAT1 (nuclear paraspeckle assembly transcript 1)
- NPDC1 (neural proliferation, differentiation and control 1)
- NSMAF (neutral sphingomyelinase activation associated factor)
- OCLN (occludin)
- ODF2 (outer dense fiber of sperm tails 2)
- OLFML2A (olfactomedin like 2A)
- OPA3 (outer mitochondrial membrane lipid metabolism regulator OPA3)
- OR7E156P (olfactory receptor family 7 subfamily E member 156 pseudogene)
- PARD6A (par-6 family cell polarity regulator alpha)
- PHC1 (polyhomeotic homolog 1)
- PHLDA3 (pleckstrin homology like domain family A member 3)
- PLA2G15 (phospholipase A2 group XV)
- PLCB3 (phospholipase C beta 3)
- PRR3 (proline rich 3)
- PYCARD (PYD and CARD domain containing)
- RAB3A (RAB3A, member RAS oncogene family)
- RASA2 (RAS p21 protein activator 2)
- REEP4 (receptor accessory protein 4)
- RFTN1 (raftlin, lipid raft linker 1)
- RNF121 (ring finger protein 121)
- ROGDI (rogdi atypical leucine zipper)
- SLC31A2 (solute carrier family 31 member 2)
- SLC35H1 (solute carrier family 35 member H1)
- SLC36A1 (solute carrier family 36 member 1)
- SLC4A1AP (solute carrier family 4 member 1 adaptor protein)
- SMARCD2 (SWI/SNF related BAF chromatin remodeling complex subunit D2)
- SNTA1 (syntrophin alpha 1)
- SPTLC3 (serine palmitoyltransferase long chain base subunit 3)
- ST3GAL5 (ST3 beta-galactoside alpha-2,3-sialyltransferase 5)
- TANC2 (tetratricopeptide repeat, ankyrin repeat and coiled-coil containing 2)
- TEDC2 (tubulin epsilon and delta complex 2)
- THBS3 (thrombospondin 3)
- TMEM242 (transmembrane protein 242)
- TOR4A (torsin family 4 member A)
- TRMT13 (tRNA methyltransferase 13)
- TSPYL2 (TSPY like 2)
- TYW2 (tRNA wybutosine-synthesizing protein 2)
- UBTD1 (ubiquitin domain containing 1)
- ULBP2 (UL16 binding protein 2)
- UNC13B (unc-13 homolog B)
- USB1 (U6 snRNA biogenesis phosphodiesterase 1)
- XYLT2 (xylosyltransferase 2)
- ZBED1 (zinc finger BED-type containing 1)
- ZBTB44 (zinc finger and BTB domain containing 44)
- ZMYM3 (zinc finger MYM-type containing 3)
- ZNF273 (zinc finger protein 273)
- ZNF552 (zinc finger protein 552)
- ZNF574 (zinc finger protein 574)
- ZNF85 (zinc finger protein 85)

Set: sulfapyridine-7151
